Odanacatib
Homo sapiens, Harmonizome dataset DeepCoverMOA Drug Mechanisms of Action

Link: https://pubchem.ncbi.nlm.nih.gov/compound/10152654
Set type: drug perturbation
Association: gene-small molecule associations by differential expression of gene following small molecule perturbation
Measurement: protein expression by mass spectrometry

High expression (100):
- COL6A6 (collagen type VI alpha 6 chain)
- CELSR3 (cadherin EGF LAG seven-pass G-type receptor 3)
- CCDC150 (coiled-coil domain containing 150)
- POF1B (POF1B actin binding protein)
- CROCC2 (ciliary rootlet coiled-coil, rootletin family member 2)
- AZGP1 (alpha-2-glycoprotein 1, zinc-binding)
- SIPA1L2 (signal induced proliferation associated 1 like 2)
- ZNF282 (zinc finger protein 282)
- RGN (regucalcin)
- DCHS1 (dachsous cadherin-related 1)
- ZNF320 (zinc finger protein 320)
- DNAH9 (dynein axonemal heavy chain 9)
- FTH1 (ferritin heavy chain 1)
- PIP (prolactin induced protein)
- SHANK3 (SH3 and multiple ankyrin repeat domains 3)
- RALGAPA1 (Ral GTPase activating protein catalytic subunit alpha 1)
- SMPD1 (sphingomyelin phosphodiesterase 1)
- PLK2 (polo like kinase 2)
- CTSV (cathepsin V)
- SELENOI (selenoprotein I)
- NCOA4 (nuclear receptor coactivator 4)
- SP110 (SP110 nuclear body protein)
- MYH15 (myosin heavy chain 15)
- B2M (beta-2-microglobulin)
- F10 (coagulation factor X)
- GLMP (glycosylated lysosomal membrane protein)
- POMT1 (protein O-mannosyltransferase 1)
- ADCY10 (adenylate cyclase 10)
- CYP51A1 (cytochrome P450 family 51 subfamily A member 1)
- BMP4 (bone morphogenetic protein 4)
- ACTN3 (actinin alpha 3)
- SLC20A2 (solute carrier family 20 member 2)
- OASL (2'-5'-oligoadenylate synthetase like)
- SQSTM1 (sequestosome 1)
- BAIAP2 (BAR/IMD domain containing adaptor protein 2)
- GPN3 (GPN-loop GTPase 3)
- TPGS2 (tubulin polyglutamylase complex subunit 2)
- COX11 (cytochrome c oxidase copper chaperone COX11)
- MAP2 (microtubule associated protein 2)
- KMT2B (lysine methyltransferase 2B)
- MFSD8 (major facilitator superfamily domain containing 8)
- DMTF1 (cyclin D binding myb like transcription factor 1)
- MT-ATP6 (mitochondrially encoded ATP synthase 6)
- ZNF324 (zinc finger protein 324)
- MEX3A (mex-3 RNA binding family member A)
- SVBP (small vasohibin binding protein)
- PIP4P2 (phosphatidylinositol-4,5-bisphosphate 4-phosphatase 2)
- FBXW8 (F-box and WD repeat domain containing 8)
- DOP1A (DOP1 leucine zipper like protein A)
- HIF1A (hypoxia inducible factor 1 subunit alpha)
- FER1L5 (fer-1 like family member 5)
- DZIP3 (DAZ interacting zinc finger protein 3)
- LRRK1 (leucine rich repeat kinase 1)
- CXXC5 (CXXC finger protein 5)
- SYN2 (synapsin II)
- PSEN2 (presenilin 2)
- FOSL1 (FOS like 1, AP-1 transcription factor subunit)
- FKBP1A (FKBP prolyl isomerase 1A)
- PITX2 (paired like homeodomain 2)
- CEP112 (centrosomal protein 112)
- ITFG2 (integrin alpha FG-GAP repeat containing 2)
- PFKFB4 (6-phosphofructo-2-kinase/fructose-2,6-biphosphatase 4)
- S100PBP (S100P binding protein)
- PPP1R15B (protein phosphatase 1 regulatory subunit 15B)
- ADGRF1 (adhesion G protein-coupled receptor F1)
- CPA4 (carboxypeptidase A4)
- MYOM3 (myomesin 3)
- IFNGR1 (interferon gamma receptor 1)
- MRPS18C (mitochondrial ribosomal protein S18C)
- ENTR1 (endosome associated trafficking regulator 1)
- COL13A1 (collagen type XIII alpha 1 chain)
- ENO1 (enolase 1)
- NUP43 (nucleoporin 43)
- ATMIN (ATM interactor)
- ADISSP (adipose secreted signaling protein)
- LYSMD1 (LysM domain containing 1)
- TFCP2 (transcription factor CP2)
- NR1D2 (nuclear receptor subfamily 1 group D member 2)
- UNC13D (unc-13 homolog D)
- STX1A (syntaxin 1A)
- PLPP6 (phospholipid phosphatase 6)
- PPP1R2 (protein phosphatase 1 regulatory inhibitor subunit 2)
- DNAJB9 (DnaJ heat shock protein family (Hsp40) member B9)
- PROSER3 (proline and serine rich 3)
- PAQR4 (progestin and adipoQ receptor family member 4)
- GALNS (galactosamine (N-acetyl)-6-sulfatase)
- TRMT2B (tRNA methyltransferase 2B)
- ZNF12 (zinc finger protein 12)
- RAC2 (Rac family small GTPase 2)
- DUSP22 (dual specificity phosphatase 22)
- CYP24A1 (cytochrome P450 family 24 subfamily A member 1)
- AURKAIP1 (aurora kinase A interacting protein 1)
- C11orf68 (chromosome 11 open reading frame 68)
- TLE1 (TLE family member 1, transcriptional corepressor)
- OGFOD3 (2-oxoglutarate and iron dependent oxygenase domain containing 3)
- APOB (apolipoprotein B)
- BCO2 (beta-carotene oxygenase 2)
- DGKH (diacylglycerol kinase eta)
- TLL2 (tolloid like 2)
- C1orf174 (chromosome 1 open reading frame 174)

Low expression (100):
- CNKSR1 (connector enhancer of kinase suppressor of Ras 1)
- FAM171B (family with sequence similarity 171 member B)
- ZNF513 (zinc finger protein 513)
- SPIDR (scaffold protein involved in DNA repair)
- ACVR1 (activin A receptor type 1)
- ZBTB46 (zinc finger and BTB domain containing 46)
- LSM10 (LSM10, U7 small nuclear RNA associated)
- SH3BGRL2 (SH3 domain binding glutamate rich protein like 2)
- HBA1 (hemoglobin subunit alpha 1)
- DISP2 (dispatched RND transporter family member 2)
- NEMP2 (nuclear envelope integral membrane protein 2)
- DISP1 (dispatched RND transporter family member 1)
- MTG2 (mitochondrial ribosome associated GTPase 2)
- RNF145 (ring finger protein 145)
- CDC37 (cell division cycle 37, HSP90 cochaperone)
- SPIRE2 (spire type actin nucleation factor 2)
- ZNF480 (zinc finger protein 480)
- ERVK3-1 (endogenous retrovirus group K3 member 1)
- TMEM41B (transmembrane protein 41B)
- SLC25A36 (solute carrier family 25 member 36)
- KMT5C (lysine methyltransferase 5C)
- WHR1 (winged helix repair factor 1)
- NPEPL1 (aminopeptidase like 1)
- ZNF275 (zinc finger protein 275)
- RNF130 (ring finger protein 130)
- SAT2 (spermidine/spermine N1-acetyltransferase family member 2)
- ISOC2 (isochorismatase domain containing 2)
- S100A5 (S100 calcium binding protein A5)
- JOSD1 (Josephin domain containing 1)
- TMEM51 (transmembrane protein 51)
- CDX2 (caudal type homeobox 2)
- MTSS2 (MTSS I-BAR domain containing 2)
- PITX1 (paired like homeodomain 1)
- ABCB4 (ATP binding cassette subfamily B member 4)
- MYORG (myogenesis regulating glycosidase)
- GTF2A1 (general transcription factor IIA subunit 1)
- TTPA (alpha tocopherol transfer protein)
- NPDC1 (neural proliferation, differentiation and control 1)
- ACIN1 (apoptotic chromatin condensation inducer 1)
- ZNF224 (zinc finger protein 224)
- ALKBH5 (alkB homolog 5, RNA demethylase)
- FJX1 (four-jointed box kinase 1)
- MED30 (mediator complex subunit 30)
- H2AC18 (H2A clustered histone 18)
- FUT1 (fucosyltransferase 1 (H blood group))
- ZNF707 (zinc finger protein 707)
- MARK2 (microtubule affinity regulating kinase 2)
- MCFD2 (multiple coagulation factor deficiency 2, ER cargo receptor complex subunit)
- SRD5A3 (steroid 5 alpha-reductase 3)
- DUOX1 (dual oxidase 1)
- CSGALNACT2 (chondroitin sulfate N-acetylgalactosaminyltransferase 2)
- NR1H2 (nuclear receptor subfamily 1 group H member 2)
- MTA1 (metastasis associated 1)
- HID1 (HID1 domain containing)
- DENND4B (DENN domain containing 4B)
- TIMM29 (translocase of inner mitochondrial membrane 29)
- CRPPA (CDP-L-ribitol pyrophosphorylase A)
- BCL6 (BCL6 transcription repressor)
- ABHD4 (abhydrolase domain containing 4, N-acyl phospholipase B)
- C19orf25 (chromosome 19 open reading frame 25)
- WDR25 (WD repeat domain 25)
- LTAP1 (lipid transport auxiliary protein 1)
- FAM120C (family with sequence similarity 120 member C)
- CEP70 (centrosomal protein 70)
- NOL3 (nucleolar protein 3)
- ADIPOR1 (adiponectin receptor 1)
- ZFP90 (ZFP90 zinc finger protein)
- VWA1 (von Willebrand factor A domain containing 1)
- ABCC5 (ATP binding cassette subfamily C member 5)
- SPC24 (SPC24 component of NDC80 kinetochore complex)
- RFX7 (regulatory factor X7)
- MARCKS (myristoylated alanine rich protein kinase C substrate)
- PRKCQ (protein kinase C theta)
- TJP1 (tight junction protein 1)
- MARK4 (microtubule affinity regulating kinase 4)
- ZCCHC17 (zinc finger CCHC-type containing 17)
- EIF4EBP2 (eukaryotic translation initiation factor 4E binding protein 2)
- ERMARD (ER membrane associated RNA degradation)
- NEB (nebulin)
- NAIF1 (nuclear apoptosis inducing factor 1)
- ZNF655 (zinc finger protein 655)
- SGO1 (shugoshin 1)
- DNMBP (dynamin binding protein)
- JAK2 (Janus kinase 2)
- UPF3A (UPF3A regulator of nonsense mediated mRNA decay)
- AOC1 (amine oxidase copper containing 1)
- ZNF14 (zinc finger protein 14)
- RNF19A (ring finger protein 19A, RBR E3 ubiquitin protein ligase)
- POLE4 (DNA polymerase epsilon 4, accessory subunit)
- NAA40 (N-alpha-acetyltransferase 40, NatD catalytic subunit)
- ACTL8 (actin like 8)
- ACOT8 (acyl-CoA thioesterase 8)
- TMEM184C (transmembrane protein 184C)
- FN1 (fibronectin 1)
- FBXL14 (F-box and leucine rich repeat protein 14)
- FRS2 (fibroblast growth factor receptor substrate 2)
- ART5 (ADP-ribosyltransferase 5)
- ABCC9 (ATP binding cassette subfamily C member 9)
- ITFG1 (integrin alpha FG-GAP repeat containing 1)
- DPYSL2 (dihydropyrimidinase like 2)
